Procainamide-755 mg/kg in Water-Rat-Heart-3d
Rattus norvegicus, Enrichr library DrugMatrix

Set type: genes differentially expressed in rat or human cells and tissues after a compound
Resource: https://ntp.niehs.nih.gov/drugmatrix/

Up-regulated or higher (327):
Aasdhppt, Abi3bp, Acadm, Acot13, Acsl1, Actr10, Acvr1, Adam17, Agl, Auh, Akt1, Alas1, Alas2, Amfr, Anapc11, Ankrd13c, Apoe, Arl1, Arl6ip5, Arl8b, Armc10, Atp1b1, Atp5f1a, Atp5f1c, Atp5mc1,
Atp5pb, Bag1, Bag3, Bcap31, Bdh2, Bri3, Btbd1, Btf3, Bzw2, Calm3, Canx, Card19, Casq2, Cav3, Cavin1, Ccdc47, Ccng1, Cct2, Cd36, Cd48, Cd63, Cdc50a, Cdv3l1, Chchd3, Chpt1,
Churc1, Ciao2a, Cidea, Cited4, Ckm, Cln8, Clta, Clu, Cmc1, Cnot10, Col5a3, Col6a1, Col6a3, Cox15, Cox6a2, Cox7a2l, Cox7b, Cox8b, Cpt1b, Creg1, Cryab, Cs, Csrp3, Cxxc5, Cyb5b,
Cycs, Dcn, Ddc, Ddit4l, Ddx39a, Decr1, Depp1, Dkk3, Dnaja2, Dstn, Echdc2, Echs1, Eef1b2, Eef1g, Eif3h, Eln, Emc2, Esd, Etfb, Fabp4, Fam162a, Fkbp1a, Fmc1, Fth1, Fyttd1,
Gabarap, Gdi2, Glod4, Gpx3, Grn, Gtf2h5, Gyg1, Gypc, H2az2, Hhatl, Hibadh, Hmgb1, Hmgn1, Hnrnpk, Hsbp1, Hsd17b10, Hspa5, Hspa8, Hspb7, Hspe1, Icam1, Idh3a, Ilk, Ing4, Itgb1,
Itm2c, Ivd, Ivns1abp, Kat2b, Kcnk2, Klc1, Krcc1, Lcp1, Ldaf1, Ldb3, Ldhal1, Ldhb, Lix1l, Lmcd1, Lmod2, LOC682398, LOC685548, Ltap1, Lum, Lypla1, Lyz2, Maf1, Manf, Map2k5, Mapk1,
Mccc1, Mdh1, Mdh2, Mien1, Morc3, Mpc1, Mrpl11, Mrpl27, Mrpl41, Mrpl53, Mrps14, Mrps28, Mrps35, Mtss1, Mtx2, Mus81, Mxd4, Mybpc3, Myh11, Ndfip1, Ndufb5, Ndufb7, Ndufb8, Ndufs2, Ndufs6,
Ndufv2, Nf1, Nherf1, Nhlrc2, Nit2, Nlgn2, Nme2, Nnt, Nop10, Npm1, Nptn, Nr1d2, Nrbp2, Numa1, Optn, P4hb, Pacc1, Pcbp1, Pcmtd1, Pde4dip, Pdia4, Pdlim1, Penk, Pfdn5, Phb2,
Pkig, Pkp2, Plaat3, Plac8, Plcg1, Pld2, Plec, Pln, Pnrc1, Podxl, Pogz, Pole4, Polr2f, Ppfibp1, Ppp1r3c, Prdx1, Prkar1a, Prpf6, Prph, Psenen, Psma2, Psma3l, Psma6, Psmb4, Ptpn11,
Ptpn13, Pts, Pxmp2, Qki, Rab21, Rab28, Ran, Rangrf, Rbm39, Rbms3, Rdh14, Retreg1, Retsat, Rfc1, Rhoa, Rmnd5a, Rnase4, Rpl10, Rpl10a, Rpl12, Rpl23, Rpl29, Rpl32, Rpl35a, Rps17,
Rps20, Rps5, Rps8, Rpsa, Rraga, Rtn1, Ryk, S100a4, Sarnp, Sccpdh, Scn7a, Sdhd, Selenof, Selenoh, Selenop, Selenow, Sesn1, Slc25a3, Slc25a4, Slc25a52, Slc30a9, Slc35f5, Slc38a2, Slc4a1ap, Sln,
Smpd1, Snrpb, Sod2, Sorbs1, Spcs3, Spink8, Stard7, Stat3, Stau2, Sult1a1, Sypl1, Sytl2, Tagln, Tbca, Tceal8, Tcp11l2, Terf2, Tgoln2, Thada, Thrap3, Timm8a1, Tm9sf2, Tmem129, Tmem134, Tnni3,
Tnni3k, Tomm20, Tor1b, Tpd52l1, Tpm1, Tpm2, Tspan3, Txlnb, Txn1, Txnip, Uba3, Ube2b, Ugp2, Uqcrc2, Uqcrh, Use1, Usp28, Vdac3, Vwf, Wdr13, Ybx1, Ybx3, Ywhae, Zc3h15-ps3, Zfand6,
Zfp330, Zfp638

Down-regulated or lower (273):
Acaa2, Acad8, Acads, Acadvl, Acat1, Acta1, Actn2, Adam15, Adora3, Agrn, Aifm1, Ak3, Alpk3, Ankrd9, Ap2m1, Apoo, Arap1, Arhgap21, Arid2, Atp5mc2, Atp5mc3, Atp5po, Atp6v1f, Babam2, Baiap2,
Banf1, Bsg, Btbd10, C1qbp, Calm2, Casq1, Cav1, Cavin2, Cavin3, Ccnd2, Cdkn1a, Cfl1, Chst10, Ciapin1, Cisd1, Cisd3, Clic2, Coa5, Col2a1, Col4a1, Cops4, Cops9, Coq7, Cox10, Cox14,
Cox5a, Csde1, Ctbp1, Cuta, Dab2ip, Ddx24, Dennd5a, Dhrs11, Dlat, Dlc1, Dnajc15, Dnajc8, Dram2, Dsp, Efr3a, Egln3, Ehd2, Eif4a1, Eif5, Ephx2, Esam, Ets1, Fbxw5, Fhl1, Fhl2,
Fitm1, Flna, Folr1, G0s2, Git1, Glod5, Gnb1, Gnpnat1, Golga7, Gpc1, Guk1, Hadh, Hbs1l, Hcfc1r1, Hk1, Hltf, Hmga2, Hmgn3, Hrc, Hrg, Hspb6, Iars1, Ibsp, Idh3g, Igfbp5,
Il2rg, Immt, Inha, Inpp5a, Irf7, Irf9, Itgb1bp2, Jtb, Jup, Kcna2, Kcnk3, Kgd4, Khdc4, Kmt2b, Lage3, Lamp1, Lamtor1, Ldha, Lgals3bp, Lman1, LOC100125365, LOC120101643, LOC690109, Lrpprc, Lsm3,
Ltbp4, Lzts2, Map1a, Marcksl1, Mbd3, Mbtps1, Med1, Mfn2, Mgp, Micos10, Mims1, Mlip, Mmrn2, Mrpl17, Mrps24, Mtus1, Myadm, Myh9, Myl3, Mylk3, Myo9b, Ncoa1, Ndufa10l1, Ndufa5, Ndufaf8,
Ndufb10, Ndufs7, Nedd4, Nfib, Nfkb1, Niban2, Nol3, Nploc4, Nptxr, Nrep, Nsa2, Ntmt1, Nup35, Obscn, Osbpl9, Pabir1, Pacsin2, Palm2akap2, Pccb, Pcsk6, Pdk1, Pecr, Pgam1, Phldb1, Phospho1,
Pitpnb, Pkdcc, Plk2, Poglut3, Pola2, Popdc2, Ppa1, Ppif, Ppp1r18, Ppp1r9b, Ppp2r1b, Prc1, Prdx2, Prkra, Psmb3, Psmb7, Psmc2, Psmd3, Psme1, Ptcd3, Rab11a, Rabl6, Rack1, Ramp2, Rbpms2,
RGD1561181, Rgs5, Rnf10, Rnpep, Rpl39, Rpl6, Rps10, Rps15, Rps19, Rps3a, Samm50, Sdhb, Sec31a, Septin4, Setd3, Sgcb, Sgta, Sh3bgr, Shank3, Slc16a1, Slc2a4, Slc48a1, Slc4a3, Slc6a8, Smad1,
Smad5, Sorbs2, Sparc, Sparcl1, Sptbn1, Srsf5, Sts, Swi5, Tacr1, Tagln2, Tcea3, Tcf4, Tfam, Tgm2, Tle5, Tln1, Tmem14c, Tmem263, Tmem38a, Tmem41a, Tmem50b, Tmem65, Tmem82, Tnfsf12, Tns1,
Tppp3, Tpt1, Trappc2l, Trim63, Trim72, Ttc1, Ttc13, Tuba1b, Tubb4b, Tubb5, Ube2g1, Ube2j2, Ubqln4, Ubr4, Ucp2, Vdac2, Vegfb, Vim, Xirp1, Ypel3, Ywhah, Zeb1, Zfp219
